Set: CPC020 HT29 6H-wortmannin-10.0
Species: Homo sapiens
Database: Enrichr library LINCS L1000 Chem Pert
Set type: genes differentially expressed after treatment with a drug or compound
Resource: https://clue.io/

Up-regulated or higher (31):
ABCD3, ATP6V0A1, BIRC2, CAPN1, CAPN10, CBLL1, CCNA2, CCND2, CDHR1, CGREF1, CLEC4A, COPZ2, CRTC3, CRY2, DENR, EBP, ERLIN1, FRS2, GNL3L, GTF2H3, IDUA, JPT2, LEPR, MRPL12, NPHP4,
PKP3, RAP1GAP, SMC1A, SPAG7, TALDO1, TANC2

Down-regulated or lower (29):
- IGFBP1 (insulin like growth factor binding protein 1)
- RPP38 (ribonuclease P/MRP subunit p38)
- CEP290 (centrosomal protein 290)
- ACSBG1 (acyl-CoA synthetase bubblegum family member 1)
- BCL7A (BAF chromatin remodeling complex subunit BCL7A)
- RARB (retinoic acid receptor beta)
- FGF2 (fibroblast growth factor 2)
- HS3ST1 (heparan sulfate-glucosamine 3-sulfotransferase 1)
- BTBD7 (BTB domain containing 7)
- ITGB3 (integrin subunit beta 3)
- TIMM9 (translocase of inner mitochondrial membrane 9)
- NPC1 (NPC intracellular cholesterol transporter 1)
- LPGAT1 (lysophosphatidylglycerol acyltransferase 1)
- IGFBP2 (insulin like growth factor binding protein 2)
- COBLL1 (cordon-bleu WH2 repeat protein like 1)
- PMP22 (peripheral myelin protein 22)
- MRPL19 (mitochondrial ribosomal protein L19)
- EED (embryonic ectoderm development)
- ABCA5 (ATP binding cassette subfamily A member 5)
- EPS8 (EGFR pathway substrate 8, signaling adaptor)
- CTTN (cortactin)
- GH1 (growth hormone 1)
- FKBP4 (FKBP prolyl isomerase 4)
- PDIA6 (protein disulfide isomerase family A member 6)
- BMP1 (bone morphogenetic protein 1)
- SESN1 (sestrin 1)
- TNIP1 (TNFAIP3 interacting protein 1)
- NPBWR2 (neuropeptides B and W receptor 2)
- SH3BP5 (SH3 domain binding protein 5)
